Gene list: simvastatin-4244
Species: Homo sapiens
Database: Harmonizome dataset CMAP Signatures of Differentially Expressed Genes for Small Molecules
Set type: small molecule perturbation
Association: gene-small molecule associations by differential expression of gene following small molecule perturbation
Measurement: gene expression by microarray

Increased expression (99):
- AGPAT4 (1-acylglycerol-3-phosphate O-acyltransferase 4)
- AHNAK (AHNAK nucleoprotein)
- AMPD1 (adenosine monophosphate deaminase 1)
- ANGPT1 (angiopoietin 1)
- ANGPTL4 (angiopoietin like 4)
- APAF1 (apoptotic peptidase activating factor 1)
- AQP3 (aquaporin 3 (Gill blood group))
- ARC (activity regulated cytoskeleton associated protein)
- ARHGAP28 (Rho GTPase activating protein 28)
- ATP2B4 (ATPase plasma membrane Ca2+ transporting 4)
- BCL2L11 (BCL2 like 11)
- C1S (complement C1s)
- CCL23 (C-C motif chemokine ligand 23)
- CCN3 (cellular communication network factor 3)
- CD226 (CD226 molecule)
- CDC14A (cell division cycle 14A)
- CHRNB2 (cholinergic receptor nicotinic beta 2 subunit)
- CITED1 (Cbp/p300 interacting transactivator with ED-rich tail 1)
- CLBA1 (clathrin binding box of aftiphilin containing 1)
- CNGA1 (cyclic nucleotide gated channel subunit alpha 1)
- CYSLTR2 (cysteinyl leukotriene receptor 2)
- DLK2 (delta like non-canonical Notch ligand 2)
- DMBT1 (deleted in malignant brain tumors 1)
- DUSP1 (dual specificity phosphatase 1)
- EGR1 (early growth response 1)
- EXOSC2 (exosome component 2)
- EZR (ezrin)
- FLOT1 (flotillin 1)
- FRMD4B (FERM domain containing 4B)
- GAL3ST4 (galactose-3-O-sulfotransferase 4)
- GNG7 (G protein subunit gamma 7)
- GPR161 (G protein-coupled receptor 161)
- GRIA3 (glutamate ionotropic receptor AMPA type subunit 3)
- GYPB (glycophorin B (MNS blood group))
- HAP1 (huntingtin associated protein 1)
- HCN4 (hyperpolarization activated cyclic nucleotide gated potassium channel 4)
- HSPA6 (heat shock protein family A (Hsp70) member 6)
- IGFBP7 (insulin like growth factor binding protein 7)
- IL1RN (interleukin 1 receptor antagonist)
- INE1 (inactivation escape 1)
- ITIH2 (inter-alpha-trypsin inhibitor heavy chain 2)
- KCND3 (potassium voltage-gated channel subfamily D member 3)
- KLF2 (KLF transcription factor 2)
- KLF6 (KLF transcription factor 6)
- KLF7 (KLF transcription factor 7)
- KRT6A (keratin 6A)
- LDB3 (LIM domain binding 3)
- LEPR (leptin receptor)
- LIG3 (DNA ligase 3)
- LILRA1 (leukocyte immunoglobulin like receptor A1)
- LMTK2 (lemur tail kinase 2)
- MAN2A2 (mannosidase alpha class 2A member 2)
- MAPK10 (mitogen-activated protein kinase 10)
- MARK1 (microtubule affinity regulating kinase 1)
- MT1F (metallothionein 1F)
- MT1X (metallothionein 1X)
- MUC5B (mucin 5B, oligomeric mucus/gel-forming)
- NBR2 (neighbor of BRCA1 lncRNA 2)
- NCOA3 (nuclear receptor coactivator 3)
- NDNF (neuron derived neurotrophic factor)
- NME5 (NME/NM23 family member 5)
- OBSL1 (obscurin like cytoskeletal adaptor 1)
- PDE2A (phosphodiesterase 2A)
- PDE3B (phosphodiesterase 3B)
- PDE4DIP (phosphodiesterase 4D interacting protein)
- PDGFA (platelet derived growth factor subunit A)
- PECAM1 (platelet and endothelial cell adhesion molecule 1)
- PER1 (period circadian regulator 1)
- PKP4 (plakophilin 4)
- PML (PML nuclear body scaffold)
- PPP4R4 (protein phosphatase 4 regulatory subunit 4)
- PRR5 (proline rich 5)
- PTGES (prostaglandin E synthase)
- RAPGEF2 (Rap guanine nucleotide exchange factor 2)
- RGS5 (regulator of G protein signaling 5)
- RHOB (ras homolog family member B)
- RIMS2 (regulating synaptic membrane exocytosis 2)
- RPL10L (ribosomal protein L10 like)
- RUNX1 (RUNX family transcription factor 1)
- S100P (S100 calcium binding protein P)
- SCNN1A (sodium channel epithelial 1 subunit alpha)
- SERPINB3 (serpin family B member 3)
- SLC2A1 (solute carrier family 2 member 1)
- SLC2A11 (solute carrier family 2 member 11)
- SLC7A9 (solute carrier family 7 member 9)
- SPINK5 (serine peptidase inhibitor Kazal type 5)
- ST3GAL5 (ST3 beta-galactoside alpha-2,3-sialyltransferase 5)
- STK17A (serine/threonine kinase 17a)
- SYDE1 (synapse defective Rho GTPase activating protein 1)
- THTPA (thiamine triphosphatase)
- TLR1 (toll like receptor 1)
- TMT1A (thiol methyltransferase 1A)
- TNIK (TRAF2 and NCK interacting kinase)
- TRIM29 (tripartite motif containing 29)
- TSC22D2 (TSC22 domain family member 2)
- VAMP5 (vesicle associated membrane protein 5)
- VNN2 (vanin 2)
- XIAP (X-linked inhibitor of apoptosis)
- ZNF141 (zinc finger protein 141)

Decreased expression (98):
ALOX12, ANXA2P1, ARRB2, AXIN1, BIRC3, C22orf46P, CBX8, CCDC198, CCL2, CCN1, CCNO, CCNT1, CD68, CD82, CDC42EP1, CDHR2, CLCA1, CLDN1, CNGB3, CNKSR1, CNNM1, CNOT3, COLGALT2, CPLANE1, CRABP2,
CXCR2, DRC8, EEF2KMT, EFHD2, ENTPD7, EYA3, FRMPD1, GABRP, GBX2, GLS2, GTF2A1, H2BC15, HAMP, IL36RN, KCNN1, KDM5C, KDM8, KRT34, LINC00597, LMO7, LPAR4, LSM14B, LY6D, MFGE8, MTSS2,
MX1, MYL9, MYO1F, NAA80, NAALAD2, NOCT, NPFFR1, ODF2, OR2F1, PALM, PCDHGB5, PDE12, PHKG2, PKD1L1-AS1, PLBD1, POLL, PRB3, PRM2, PTGS2, RAPGEFL1, RAPSN, RELB, RNF2, ROGDI, RUNX1-IT1,
SAYSD1, SCAMP4, SLC16A6, SLC9A2, SLCO1B1, SMPDL3B, SORBS3, SOX12, SP1, SPTBN2, SSBP3, STK16, SULT1B1, TAB1, TASL, TBC1D22B, TNFSF15, TSC22D4, UGT8, USP20, WNT1, ZNF254, ZYX
